Organism: Homo sapiens
Source: Harmonizome dataset LINCS L1000 CMAP Signatures of Differentially Expressed Genes for Small Molecules
Set type: small molecule perturbation
Association: gene-small molecule associations by differential expression of gene following small molecule perturbation
Measurement: gene expression by L1000 assay

Increased expression (18):
- 1060P11.3
- CSRP1 (cysteine and glycine rich protein 1)
- DKK1 (dickkopf Wnt signaling pathway inhibitor 1)
- DUSP6 (dual specificity phosphatase 6)
- FASN (fatty acid synthase)
- GARRE1 (granule associated Rac and RHOG effector 1)
- HAL (histidine ammonia-lyase)
- HSPA1A (heat shock protein family A (Hsp70) member 1A)
- KRT23 (keratin 23)
- MAPT (microtubule associated protein tau)
- MMP7 (matrix metallopeptidase 7)
- PEBP1 (phosphatidylethanolamine binding protein 1)
- PODXL (podocalyxin like)
- SEPTIN9 (septin 9)
- TACC2 (transforming acidic coiled-coil containing protein 2)
- TCF4 (transcription factor 4)
- TSPAN8 (tetraspanin 8)
- ZYX (zyxin)

Decreased expression (26):
- DAB2 (DAB adaptor protein 2)
- CSTA (cystatin A)
- TGFBI (transforming growth factor beta induced)
- GUCY1B1 (guanylate cyclase 1 soluble subunit beta 1)
- TCEAL9 (transcription elongation factor A like 9)
- C1R (complement C1r)
- MDFIC (MyoD family inhibitor domain containing)
- CASP1 (caspase 1)
- LY6E (lymphocyte antigen 6 family member E)
- SAT1 (spermidine/spermine N1-acetyltransferase 1)
- IGFBP2 (insulin like growth factor binding protein 2)
- SELENOP (selenoprotein P)
- LYVE1 (lymphatic vessel endothelial hyaluronan receptor 1)
- EIF1AY (eukaryotic translation initiation factor 1A Y-linked)
- PLAGL1 (PLAG1 like zinc finger 1)
- RNASE1 (ribonuclease A family member 1, pancreatic)
- REG3A (regenerating family member 3 alpha)
- KDM5D (lysine demethylase 5D)
- CXCL14 (C-X-C motif chemokine ligand 14)
- IL1R1 (interleukin 1 receptor type 1)
- BTG3 (BTG anti-proliferation factor 3)
- SELENBP1 (selenium binding protein 1)
- DDX3Y (DEAD-box helicase 3 Y-linked)
- NPTX2 (neuronal pentraxin 2)
- CHI3L1 (chitinase 3 like 1)
- GPX1 (glutathione peroxidase 1)

Gene list: BRD-K44540157_-666_MCF7_6.0_h_10.0_um
